Sequencing Keratinocytes Lrg1 Addition GSE122527 1
Homo sapiens, Enrichr library RNAseq Automatic GEO Signatures Human

Study: GSE122527
Set type: genes differentially expressed between conditions of a GEO RNA-seq study

Up-regulated or higher (250):
ABHD12 ABHD3 AC004076.7 AC011043.1 AC024560.3 AC068533.7 AC243687.1 AGBL3 AHRR ALDH3A2 ALKBH6 ANK3 ANKHD1-EIF4EBP3 ANKRD13D ANKRD37 APOBEC3B ARGLU1 ARHGEF10L ARL2-SNX15 ARMCX3 ARRDC3 ASAP3 ASIC1 ATP11A ATP8B1
ATXN3 BCAN BCL2L2 BCORL1 BMF BMP3 BMS1P7 BRICD5 C11orf52 C19orf25 C1QTNF3-AMACR C1QTNF6 CALR CARINH CBLN3 CBR3 CBY1 CDKL5 CELSR2 CFAP54 CHKB-CPT1B CHMP7 CLIP2 CORO6 CRYBB3
CTD-2021K4.1 CTD-2369P2.12 CTNND1 DAG1 DCP1B DDIT4 DDX17 DENND3 DGCR6L DHCR7 DRC3 DTD1 EIF3CL ELF3 EME1 EXOC3L2 EZH1 FAM151B FAM78A FARP1 FAT2 FDFT1 FIS1 FTH1 FTL
GABRE GABRQ GALNT11 GATD1 GDI1 GLUL GPR156 GSR HES1 HLA-DPB1 IDI1 IGF1 IGFL1P1 IGFL4 IKBKB INSIG1 IQGAP3 KHDC4 KLHL36 KRT13 KRT15 KRT4 KRT5 LAMA2 LAMA5
LANCL1 LENG8 LHFPL5 LNX1 LRRC37B LRRC37BP1 MAN1B1 MAVS MDP1 MFGE8 MIB2 MIEN1 MON1B MT-ND4 MUC16 MUC4 NECTIN4 NGFR NIBAN3 NIT1 NOTCH1 NPIPB9 NSUN5P1 OGFOD2 OR4C6
OSBPL7 PCDHB16 PCMTD1 PCYT1B PDCD4 PDF PDLIM4 PEX13 PHC1P1 PHF8 PHGDH PIGT PLAU PLCE1 PNISR POGZ PPP2R2D PSG5 PTPN18 PYROXD2 QPRT RAB11FIP4 RAB43 RAD51AP2 RAG1
RALGPS1 RASEF RBCK1 RCCD1 RHOF RMI2 RNF215 RNPC3 RP11-1212A22.4 RP11-145E5.5 RP11-381E24.1 RP11-468E2.1 RP11-552F3.12 RP11-577H5.5 RP11-619A10.1 RP11-641D5.1 RP11-697E2.6 RP11-73M18.2 RP11-949J7.8 RP3-461F17.3 RPL32P3 RPS15 RPS2P5 SALL4 SCAPER
SCD SDHAP2 SDHC SFT2D2 SLC25A1 SLC25A34 SLC25A40 SLC39A4 SLC7A5 SMIM11B SOS2 SPATA9 SREBF1 SREBF2 SRSF5 STAG3L1 STAG3L3 SUFU SUPT7L TAF15 TMEM120A TMEM80 TMT1A TMUB2 TNFAIP2
TNK2 TNKS TP53 TRIM17 TRIM31 TRIM5 TRIM52 TRIM56 TRIM66 TRPV6 TSC22D3 TSPYL4 TSSK3 TTC14 TZMP1 UBA1 UBAC2 UGT1A1 UGT1A5 VAMP1 VAPA VAV3 VMA22 VMP1 VNN1
VRK3 VWDE WASF2 WASH2P WASH5P WASH7P WBP2 WNT10A XKR8 XPNPEP3 YAF2 ZBTB21 ZDHHC13 ZFC3H1 ZNF248 ZNF271P ZNF331 ZNF439 ZNF559-ZNF177 ZNF606 ZNF625-ZNF20 ZNF688 ZNF709 ZNF738 ZSWIM1

Down-regulated or lower (250):
ABHD14A-ACY1, AC008132.13, AC010970.2, AC090094.1, ADAMTS1, ADCY3, AK6, ANAPC1, ANKRD1, ANO1, ANP32E, ANTXR2, AREG, ARL4C, ATP1B3, AURKAIP1, AXL, BAZ1A, BNC1, BNC2, C1QBP, C3orf18, C5orf63, CAP2, CARNMT1,
CCN1, CCT5, CCT6A, CD59, CDK12, CHAC2, CHPT1, CHURC1-FNTB, CNBP, CNOT7, CNPY2, COA7, COL10A1, COL5A1, CSGALNACT1, CSK, CTD-2192J16.17, CYB5D1, CYP26B1, DCBLD2, DDX21, DDX3X, DIS3, DKK1, DNAJA1,
DNAJC2, DST, DUSP4, DUSP6, EIF1B, EIF3J, EMC6, ENPP1, ERO1A, ESRP2, ETV5, ETV6, EZR, F3, FAM133B, FAM3C, FAM89A, FKBP10, FLVCR1, FST, FSTL1, FUT4, GALNT1, GALNT12, GALNT4,
GCSHP5, GLT8D2, GPRASP3, GRAMD4P3, HAS3, HK2, HLA-A, HNRNPA1L3, HSPA8, IDH3A, IER5L, IFIT1, IFIT2, IFIT3, IFRD1, IGFBP4, IKBIP, IL1A, IL1RAP, IL24, ISCA1, ISG15, ITGA2, JUN, KIR3DX1,
KLF7, KRR1, KRT17, KRT18, L3MBTL2, LAMA3, LAMC2, LGALS7B, LILRA6, LPAR1, LPCAT2, LRCH1, LSM5, LTBP2, LY6G6C, MAD2L1, MAGEA3, MEF2B, MKRN2, MMP2, MON1A, MPHOSPH6, MPIG6B, MRPL14, MRPS23,
MT-ATP8, MT-CO3, MT-ND1, MT-ND3, MT-ND5, MT-ND6, MTND1P23, MTRNR2L1, MTRNR2L11, MTRNR2L12, MTRNR2L8, MYC, NAB2, NAMPTP1, NCEH1, NCKAP5, NDRG1, NOL11, NOL7, NOP56, NPIPA7, NPM1, NRG1, NSUN2, NT5E,
OASL, P2RX7, P4HA1, PALM2AKAP2, PANO1, PDE1C, PDK1, PHLDA1, PITPNA, PJA1, PLPP4, PNO1, PNPT1, POLR3G, POLR3H, PRNP, PSEN1, PTAFR, PTCH2, PTGS2, PTHLH, RAB32, RAB43P1, RABGGTB, RBMX,
RDH10, RFK, RIGI, RNF138, RP11-458D21.5, RP5-864K19.6, RPL22L1, RPS28P7, S100A2, S100A7, SAV1, SCHIP1, SEC23IP, SEC61G, SERPINE1, SERPINE2, SERTAD4, SFPQ, SGK1, SH3PXD2B, SHANK3, SHC4, SINHCAF, SLC10A3, SLC30A1,
SLC38A2, SLC39A14, SLC43A3, SLC6A6, SMIM11, SNAI2, SOWAHC, SPMIP4, SPRY4, SRGAP2D, SRSF6, SRSF7, SS18L2, SSR3, ST3GAL5, STK17A, SURF2, SURF6, SWI5, TAGLN, TANGO6, TBC1D3K, TFPI2, TGFBR2, TGM4,
THBS1, TIMM17A, TLR4, TMCO1, TNFRSF10B, TNFRSF12A, TRIM8, TRMT6, TSSK5P, TUBA4A, TXLNG, TXNDC9, UACA, UAP1, UBE2F-SCLY, VASN, VMA12, WDR43, WRAP53, ZBTB24, ZBTB32, ZC3HAV1, ZFHX3, ZMPSTE24, ZNG1E
